Organism: Homo sapiens
Source: Enrichr library RummaGEO DrugPerturbations 2025
Set type: genes differentially expressed after treatment with a drug or compound
Resource: https://rummageo.com/

Up-regulated or higher (1785):
AAAS, AAGAB, AARS1, AASDH, ABCA1, ABCA6, ABCC1, ABCE1, ABCF1, ABCG1, ABHD10, ABHD14B, ABHD16A, ABHD2, ABI2, ABLIM3, ACAA2, ACAD9, ACBD4, ACBD6, ACIN1, ACKR1, ACKR3, ACOT9, ACOX3,
ACSL3, ACSL4, ACTG1, ACTR1A, ACTR3, ACTR6, ACVRL1, ADAM10, ADAM17, ADAM9, ADAMTS6, ADAMTS9, ADD3, ADGRF5, ADGRL4, ADH5, ADORA2A, AFAP1, AFAP1L1, AFDN, AFG3L2, AGFG2, AGK, AGO1, AGPAT3,
AGPAT5, AGPS, AHDC1, AIF1L, AIFM1, AK2, AKAP13, AKIP1, AKR1A1, AKR1B10, AKT3, ALAD, ALDH16A1, ALDH18A1, ALDH1A1, ALPK1, AMBRA1, ANAPC16, ANAPC5, ANGPT2, ANKRD1, ANKRD11, ANKRD27, ANKRD52, ANLN,
ANO10, ANO2, ANP32A, ANP32E, ANXA6, ANXA7, AP1G1, AP1M1, AP3B1, AP3M1, APBB2, APEX1, APH1A, APLN, APOOL, APP, ARAF, ARAP3, ARB2A, ARF1, ARHGAP18, ARHGAP19, ARHGAP24, ARHGAP26, ARHGAP29,
ARHGAP9, ARHGDIB, ARHGEF10L, ARHGEF15, ARHGEF2, ARHGEF28, ARHGEF7, ARID5B, ARL13B, ARL2BP, ARL3, ARMC8, ARMCX2, ARMCX5, ARPC4-TTLL3, ARPC5, ARPIN-AP3S2, ARRB1, ARRDC3, ARSJ, ARTN, ASAP2, ASB8, ASF1A, ASPH,
ASRGL1, ATF4, ATF7IP, ATG7, ATG9A, ATIC, ATL1, ATP11A, ATP1B3, ATP5F1A, ATP5F1C, ATP5MC2, ATP5PB, ATP8B1, ATXN1, ATXN7L3, AURKA, B3GALNT1, B4GALT5, BABAM2, BAG6, BAZ2B, BBS9, BCAP29, BCAT1,
BCKDK, BCL11B, BCL6, BCL6B, BCL7B, BCR, BDKRB2, BFAR, BICD1, BIRC3, BLMH, BLTP2, BLTP3A, BMAL2, BMERB1, BMP6, BMS1, BMX, BNC2, BOD1, BORA, BRD7, BTBD9, BTN3A1, BTN3A2,
BTN3A3, BUB1, BUB1B, C12orf43, C1D, C1R, C1RL, C1S, C2CD4B, C4orf33, CALCOCO2, CALCRL, CALD1, CALHM5, CALM1, CALM3, CALU, CAMK1D, CAMKK2, CAP1, CAPRIN1, CAPZA1, CAPZB, CARD6, CARD8,
CARM1, CASC3, CASP4, CASP7, CASP9, CAV1, CBX1, CBX3, CCDC12, CCDC159, CCDC191, CCDC25, CCDC6, CCDC71L, CCDC88C, CCDC97, CCL2, CCL7, CCL8, CCN2, CCNG1, CCNI, CCNY, CCPG1, CCT2,
CCT3, CCT7, CD34, CD69, CD93, CDC20, CDC27, CDC42SE2, CDH5, CDK10, CDK4, CDK5, CDK5RAP2, CDK6, CDKAL1, CDYL2, CENPC, CENPE, CENPF, CENPI, CENPO, CENPW, CEP170, CEP192, CEP290,
CEP295, CEP41, CEP55, CEP89, CFAP298, CFB, CFDP1, CFH, CFLAR, CHCHD5, CHD3, CHLSN, CHMP5, CHORDC1, CKLF, CLDN5, CLEC14A, CLEC1A, CLIC1, CLIC4, CLIP1, CLIP3, CLPB, CLTC, CMIP,
CMPK2, CMSS1, CMTM7, CMTR1, CNDP2, CNOT12, CNOT2, CNOT6, CNOT9, CNRIP1, CNST, COG2, COG5, COL5A2, COL8A1, COLEC12, COLGALT1, COMMD7, COPB1, COPG1, COPZ1, COX14, COXFA4L3, CPPED1, CPT1C,
CRACD, CREB5, CRIM1, CRTC1, CS, CSDE1, CSE1L, CSF2, CSF2RB, CSGALNACT1, CSK, CSNK2A2, CSRP1, CSTPP1, CTHRC1, CTIF, CTNNB1, CTNND1, CTPS1, CTPS2, CTTN, CUL2, CUL4B, CUL9, CUTC,
CUX1, CWC25, CWC27, CX3CL1, CXCL10, CXCL11, CXCL2, CYB5B, CYP51A1, CYTH1, DAB2, DAZAP1, DAZAP2, DBN1, DCAF1, DCAF11, DCAF16, DCAF5, DCAF8, DCLRE1A, DCPS, DCTD, DCTN1, DCTN2, DCTN4,
DCUN1D3, DCUN1D5, DDAH2, DDIAS, DDR2, DDRGK1, DDX1, DDX10, DDX11, DDX18, DDX23, DDX42, DDX60, DEDD, DEGS1, DEK, DENND11, DENND1A, DENND2B, DENND3, DENND5A, DEPP1, DERL1, DHCR7, DHDDS,
DHPS, DHRSX, DHTKD1, DHX15, DHX30, DHX58, DHX9, DIAPH2, DIMT1, DIP2B, DIPK1B, DIPK2B, DIS3L2, DISC1, DKC1, DLAT, DLC1, DLGAP3, DLGAP4, DLGAP5, DMXL2, DNAJC10, DNAJC14, DNMT1, DOCK1,
DOCK4, DOCK6, DOCK9, DPP3, DPYD, DPYSL2, DPYSL3, DRAM2, DRC9, DSE, DST, DTD1, DTNA, DTNBP1, DUS2, DUSP6, DYM, DYNC1I2, DYNC2H1, DYNLT1, DYSF, ECD, ECHDC1, ECHDC2, ECHS1,
EDC3, EDN1, EEF1A1, EEF1AKMT2, EFNB2, EGFL7, EHD2, EHD4, EHMT2, EID1, EIF2A, EIF2AK2, EIF2B3, EIF2S3, EIF3C, EIF3E, EIF3L, EIF4A2, EIF4B, EIF4E2, EIF4EBP1, EIF4G3, EIF5B, ELAC2, ELMO1,
ELOF1, ELP5, ELP6, EMCN, EMP1, ENO1, ENTPD5, ENTPD6, ENTPD7, EPAS1, EPHB4, EPRS1, EPS15, EPSTI1, ERBB2, ERC1, ERC2, ERCC2, ERCC6, ERCC8, ERG, ERLEC1, ERLIN1, ERLIN2, ESD,
ESS2, ETF1, ETS1, ETS2, EVA1C, EVC2, EWSR1, EXD2, EXOC2, EXOC4, EXOC5, EXOC6, EXOSC10, EXOSC8, EXT1, F11R, F2R, F2RL1, FABP4, FABP5, FADS2, FAF1, FAF2, FAM114A1, FAM114A2,
FAM124A, FAM124B, FAM171A1, FAM174B, FAM20B, FAM43A, FAR2, FARSB, FASTKD2, FBL, FBLIM1, FBXL19, FBXL7, FBXO36, FCHSD1, FDPS, FERMT2, FERMT3, FERRY3, FEZ2, FGD5, FGF5, FHIP1B, FHIP2A, FIBP,
FILIP1L, FIS1, FKBP15, FKBP1A, FKRP, FKTN, FLII, FLNB, FMNL2, FNBP1L, FNDC3A, FNDC3B, FOCAD, FOSL2, FOXP1, FRMD4A, FRMD4B, FTO, FUBP1, FXR1, FYCO1, FYN, FYTTD1, FZD4, FZR1,
G2E3, GAB2, GABPB1, GALK2, GALNT1, GALNT11, GARS1, GART, GAS2L3, GBE1, GBP1, GBP2, GBP4, GDI1, GDNF, GEMIN2, GFM1, GFPT1, GGH, GGPS1, GIMAP2, GIMAP4, GIMAP6, GIMAP7, GIMAP8,
GIPC2, GIPC3, GJA1, GLG1, GLIPR1, GLRX3, GLT8D1, GLYCTK, GMFB, GMPR, GMPS, GNAI2, GNB1, GNG11, GNG5, GNG7, GNL3, GNPAT, GNPDA1, GOLGA1, GOLGA2, GOLPH3, GOLT1A, GORASP2, GPR162,
GPR180, GPRC5B, GPSM3, GPX8, GRAMD1C, GRK5, GRPEL2, GTF2E2, GTF2H5, GTF2IRD1, GTF3C2, GTPBP2, GTSE1, HAS3, HDAC1, HDAC7, HDAC9, HDGF, HDLBP, HEBP2, HECW2, HERC1, HERC2, HERC6, HEY1,
HHIP, HHIPL1, HIBADH, HIF1A, HIP1, HJURP, HLTF, HMG20B, HMGA2, HMGB1, HMGCS1, HMGN1, HNMT, HNRNPA0, HNRNPA1, HNRNPA2B1, HNRNPA3, HNRNPD, HNRNPDL, HNRNPH1, HNRNPH2, HNRNPL, HNRNPM, HNRNPR, HNRNPUL1,
HOMER3, HP1BP3, HPRT1, HPS4, HRNR, HSD17B11, HSD17B14, HSD17B4, HSF2, HSP90AA1, HSP90AB1, HSPA12B, HSPA5, HSPA8, HSPA9, HSPD1, HTATSF1, HUS1, HUWE1, HYAL2, HYCC1, IARS1, IARS2, IBTK, ICA1,
ICMT, ID3, IDH1, IER2, IFI16, IFI35, IFI44, IFI44L, IFIH1, IFIT1, IFIT2, IFIT3, IFIT5, IFT122, IFT172, IFT38, IFT52, IFT81, IGF2BP2, IGF2BP3, IKBKE, IL16, IL1B, IL1R1, IL33R,
IL6, ILF3, IMMT, INCENP, INO80, INO80C, INSR, INTS13, INTS3, INTS7, IPO11, IPO8, IPO9, IQGAP2, IRAK2, IRAK3, IRF9, ISG20, ITGB3, ITGB8, IVD, IVNS1ABP, JADE1, JAK1, JAM3,
JDP2, JKAMP, JMJD1C, JMY, JUN, KAT2A, KAT5, KAT7, KCNJ2, KCNN2, KCTD10, KCTD20, KDELR2, KDELR3, KDM3B, KDR, KHDRBS1, KIAA0586, KIAA1217, KIAA1549, KIF11, KIF13A, KIF16B, KIF18B, KIF20A,
KIF4A, KIF7, KIFAP3, KIFBP, KITLG, KLF3, KLF6, KLHDC3, KLHL13, KLHL9, KPNA2, KPNB1, KRTAP11-1, KYNU, L3MBTL3, LAMA4, LAMB1, LAMTOR1, LAP3, LARP6, LARP7, LARS1, LBR, LCMT1, LDB2,
LDHA, LDHB, LDHD, LDLR, LDLRAD3, LGALS9, LIMK1, LIMK2, LIPG, LIX1L, LLGL1, LMAN2L, LMBR1, LMLN, LMNB1, LMNB2, LMO2, LOC102724560, LOX, LPAR6, LPIN1, LPP, LRBA, LRFN3, LRIG1,
LRIG3, LRRC58, LRRC70, LRRC8D, LRRFIP1, LRRFIP2, LSM14A, LSM2, LTAP1, LTB, LTBP1, LTV1, LURAP1L, LXN, LYN, LYPD6, LYPLAL1, LYRM1, LYRM2, LZIC, MAGED1, MAGED2, MAML2, MAML3, MANSC1,
MAP1B, MAP2K7, MAP3K11, MAP3K12, MAP3K20, MAP3K4, MAP3K5, MAP4K4, MAP7D3, MAPK1IP1L, MAPK3, MAPKAP1, MARCHF3, MARCKS, MARK3, MARS1, MBD4, MBD6, MBNL1, MBTPS1, MCAM, MCCC1, MCM3, MCPH1, MCTP1,
MDH1, MDM4, MEAF6, MED12, MED16, MED22, MED30, MED8, MEF2A, MEF2C, MEGF8, MELK, MEOX2, METAP2, METTL16, METTL3, MEX3D, MFF, MFNG, MGLL, MIA3, MICOS10, MIDEAS, MIER1, MKS1,
MLLT10, MLLT11, MLXIPL, MMAB, MMADHC, MMP1, MMP10, MMP14, MMP16, MNAT1, MOCS1, MOCS2, MOK, MORF4L1, MORF4L2, MPG, MPHOSPH6, MPP4, MPZL1, MPZL2, MRFAP1, MRPL1, MRPL14, MRPL15, MRPL19,
MRPL3, MRPL30, MRPL40, MRPL42, MRPS10, MRPS18B, MRPS27, MRPS35, MRPS5, MRTFB, MSANTD3, MSH2, MSI2, MSL3, MSMO1, MSN, MT2A, MTCH2, MTDH, MTERF3, MTHFD1, MTHFD1L, MTHFD2L, MTMR10, MTMR12,
MTMR6, MTSS1, MTUS1, MTX2, MX1, MX2, MYADM, MYC, MYCT1, MYD88, MYH10, MYL6B, MYLK, MYO18A, MYO1B, MYO1D, MYO1E, MYO5C, MYOF, N4BP2L2, NAA15, NAA16, NAA40, NAE1, NAGK,
NAMPT, NARS1, NAT10, NBAS, NBEA, NBR1, NCAPG2, NCBP1, NCBP3, NCK1, NCKIPSD, NCOA5, NCOA7, NDRG3, NDST1, NDUFA8, NDUFA9, NDUFB10, NDUFC2, NDUFS1, NDUFS2, NDUFS4, NDUFV2, NEDD4, NEDD9,
NEK3, NEK6, NELFCD, NEMF, NF2, NFATC2IP, NFE2L3, NFIB, NFKB1, NFKBIA, NFKBIZ, NGLY1, NHSL2, NID2, NIN, NIPSNAP2, NIPSNAP3A, NKTR, NLRC5, NMT1, NMT2, NNMT, NNT, NOL7, NONO,
NOP53, NOTCH4, NOVA2, NPAS2, NPHP4, NPR1, NR1H2, NR2F2, NR5A2, NRAS, NRBP1, NRCAM, NRDC, NRDE2, NREP, NRG1, NRN1, NRP1, NSA2, NT5C2, NT5E, NUDCD3, NUDT2, NUF2, NUMA1,
NUP205, NUP214, NUP88, NUTF2, OAS1, OAS2, OCRL, OGG1, ORAI2, ORC3, OSBPL3, OSBPL5, OSBPL9, OSGIN2, OSTC, OXCT1, P2RX4, P2RX7, PAFAH1B1, PAICS, PAIP1, PAK1IP1, PAK4, PALD1, PALM2AKAP2,
PALMD, PAPLN, PAPOLA, PARN, PARP1, PARP12, PARP14, PARP2, PARP4, PARP9, PATL1, PBRM1, PBX1, PBX2, PCBP2, PCCB, PCDH1, PCDH12, PCDHGC3, PCGF3, PDAP1, PDCD11, PDCD1LG2, PDCL, PDE4B,
PDE7B, PDGFB, PDGFD, PDHB, PDS5A, PDXDC1, PEBP1, PECAM1, PEG10, PEX10, PEX19, PEX2, PFAS, PFKFB3, PFKM, PFN2, PGAP3, PGBD1, PGGHG, PGK1, PHACTR1, PHACTR2, PHB1, PHETA2, PHF14,
PHF19, PHF6, PHGDH, PHIP, PHKB, PHLDA1, PHLDB1, PHTF1, PI4KA, PICALM, PIGU, PIP4K2A, PIR, PKD1L1, PKIG, PKN3, PLA2G4A, PLA2G4C, PLAA, PLAUR, PLCB1, PLEKHG1, PLEKHO1, PLPP3, PLPP6,
PLPPR2, PLSCR1, PLSCR3, PLXND1, PMF1-BGLAP, PMPCB, PNPT1, PNRC2, POGK, POGLUT3, POLD2, POLD3, POLR1A, POLR2B, POLR3G, POMGNT1, POMT1, POT1, POU2F2, PPA2, PPIG, PPIL2, PPM1F, PPOX, PPP1R16B,
PPP1R3B, PPP1R9A, PPP2R1A, PPP2R1B, PPP2R2A, PPP2R5C, PPP3CA, PPP5C, PPP6R2, PPP6R3, PRC1, PRDX3, PREX1, PREX2, PRKAR2B, PRKCE, PRKCH, PRKCSH, PRKD2, PRKD3, PRMT1, PRMT2IP, PRMT5, PRNP, PROSER2,
PRPF39, PRPF6, PRPSAP1, PRR11, PRR12, PRRC1, PRRC2A, PRRG1, PRTFDC1, PRTG, PRUNE2, PSAT1, PSD3, PSMA1, PSMA3, PSMA4, PSMA7, PSMB1, PSMB7, PSMD1, PSMD11, PSMD3, PSMD4, PSMD7, PSRC1,
PTCD3, PTGES2, PTGES3, PTGIS, PTGS2, PTK2, PTK7, PTP4A2, PTPN12, PTPRB, PTPRE, PTPRF, PTPRM, PTX3, PWP1, PWWP3A, PXDN, PYCR1, QDPR, QTMAN, QTRT2, R3HDM1, R3HDM2, RAB10, RAB11A,
RAB13, RAB1B, RAB2A, RAB31, RAB3D, RAB3GAP1, RACK1, RAD21, RAD23A, RAD23B, RAI14, RALA, RALB, RALGAPA2, RAPGEF1, RAPGEF5, RAPH1, RARS1, RASA3, RASGRP3, RASSF2, RASSF3, RBBP9, RBFOX2, RBM10,
RBM12, RBM25, RBM26, RBM3, RBM6, RBMS1, RBMS2, RBMX, RBSN, RCSD1, RDX, REEP3, RENBP, REPS1, RESF1, RFXANK, RGS3, RHOA, RHOB, RHOJ, RHOT1, RHPN1, RIGI, RIN2, RIOK2,
RIOX2, RIPK2, RLIM, RMP64, RNASEH2A, RNF111, RNF122, RNF144B, RNF145, RNF20, RNF216, RNF220, RNF41, RNF5, RNGTT, ROBO1, ROBO4, RPGR, RPL15, RPL22L1, RPL3, RPL4, RPL5, RPL7A, RPLP0,
RPP30, RPRD1A, RPS6KA2, RPS6KA3, RPTOR, RRM2, RRP15, RSAD1, RSAD2, RSL24D1, RSU1, RTF2, RTN4, RTRAF, S1PR1, SACM1L, SAE1, SAMD4A, SAMD9L, SAMHD1, SAT2, SBF2, SCAI, SCCPDH, SCD,
SCFD1, SCHIP1, SCN8A, SCRN2, SDCCAG8, SDHB, SEC13, SEC14L1, SEC22B, SEC23A, SEC23IP, SEC24D, SEC31A, SEC63, SELE, SELENOS, SELENOT, SEMA6B, SEMA6D, SENP3, SEPTIN2, SEPTIN9, SERP1, SERPINB9, SERPINE1,
SERPINH1, SERTAD3, SET, SETD5, SETDB1, SF3A1, SF3B3, SFPQ, SFXN3, SGCE, SGIP1, SGK1, SH2D3C, SH3BP5, SH3D19, SH3GLB1, SH3KBP1, SH3PXD2B, SH3RF3, SH3TC1, SH3YL1, SHANK3, SHKBP1, SHMT1, SHMT2,
SHPRH, SHROOM4, SKA1, SKIC2, SKIC3, SLBP, SLC10A7, SLC11A2, SLC12A2, SLC16A7, SLC18B1, SLC19A1, SLC20A2, SLC23A1, SLC25A13, SLC25A6, SLC27A3, SLC29A1, SLC2A10, SLC2A3, SLC30A5, SLC35A4, SLC35D4, SLC35E2B, SLC38A2,
SLC39A14, SLC44A1, SLC44A2, SLC46A3, SLC4A7, SLC7A11, SLC7A7, SLCO4A1, SLITRK4, SLTM, SLX9, SMAD1, SMAD6, SMARCA1, SMARCA4, SMARCA5, SMARCAD1, SMARCB1, SMARCC1, SMARCC2, SMARCD1, SMARCE1, SMC1A, SMC4, SMG9,
SMIM44, SMIM7, SMYD5, SNAP23, SNAPC3, SNCA, SNCAIP, SND1, SNPH, SNRNP25, SNRNP40, SNRPA, SNRPD2, SNX12, SNX14, SNX19, SNX21, SNX24, SNX29, SNX3, SNX6, SNX9, SOD2, SORBS2, SOX17,
SOX4, SOX7, SP100, SPAG5, SPAG7, SPART, SPATA20, SPCS3, SPG21, SPINK5, SPNS1, SPOCD1, SPOUT1, SPRED3, SPRY1, SPRY4, SPRYD3, SPTBN1, SPTLC2, SQLE, SQOR, SRD5A3, SREBF2, SREK1, SRGAP2,
SRI, SRP72, SRP9, SRSF10, SRSF11, SRSF3, SRSF4, SRSF7, SSB, SSH2, SSR1, SSR3, SSRP1, ST3GAL1, ST3GAL6, ST6GAL1, ST6GALNAC3, ST6GALNAC4, ST8SIA4, STAM2, STARD3NL, STARD7, STAT1, STAT5B, STAT6,
STEAP1, STEAP3, STIMATE, STIP1, STK24, STRN4, STX12, STX17, STX8, STYX, SUCLG2, SULF1, SUMO2, SUPT3H, SVIL, SYCP2, SYDE1, SYNCRIP, SYNE1, SYT1, SYT12, TAC4, TADA3, TAF1, TAF15,
TAF1A, TAF1B, TAF6L, TALDO1, TAMM41, TANC2, TAOK2, TARS2, TASP1, TBC1D16, TBC1D4, TBC1D5, TBC1D7, TBC1D9B, TBCD, TBCK, TBL1XR1, TCERG1, TCF12, TCF7L1, TCF7L2, TCIM, TEAD2, TECPR1, TEK,
TEN1, TEX261, TFCP2, TFEC, TFPI, TGFB1I1, TGFBR2, TGM2, THADA, THBS1, THEMIS2, THRA, THUMPD3, THYN1, TIA1, TIMELESS, TIMP3, TIPE1, TIPIN, TIPRL, TLR1, TLR2, TM4SF1, TM4SF18, TM9SF2,
TMBIM4, TMCC1, TMED10, TMED9, TMEM120A, TMEM126B, TMEM135, TMEM141, TMEM154, TMEM168, TMEM171, TMEM184B, TMEM214, TMEM219, TMEM231, TMEM41B, TMEM87A, TMEM9, TMSB4X, TNF, TNFAIP6, TNFRSF11B, TNFRSF12A, TNFRSF1A, TNFSF10,
TNFSF12, TNIK, TNIP2, TNIP3, TNNC1, TNPO1, TOMM20, TOP2A, TOP2B, TP53BP1, TPD52, TPK1, TPM1, TPM4, TRA2B, TRAM1, TRAP1, TRAPPC11, TRAPPC3, TRAPPC9, TRIB3, TRIM22, TRIM24, TRIM37, TRIM6-TRIM34,
TRIM69, TRIP4, TRO, TRPC4AP, TRPC6, TRPM4, TRPS1, TRPV4, TSEN15, TSEN2, TSLIG3A, TSLIG3B, TSPAN15, TTC1, TTC23, TTC27, TTC28, TTC3, TTC5, TTC7B, TTI2, TTLL10, TUBA1A, TUBA1B, TUBB,
TUBGCP3, TULP3, TUT1, TUT4, TXNRD3, U2AF1, UACA, UBA7, UBAC2, UBAP2L, UBE2E2, UBE2E3, UBE2J1, UBE2K, UBE2L6, UBE2R2, UBE2V1, UBE2Z, UBE3C, UBE4B, UBXN2B, UCKL1, UFC1, UGCG, UNG,
USO1, USP4, USP40, USP5, USP54, USP7, UTP18, UTP20, UTRN, UXT, VAMP3, VASH1, VAT1, VAV2, VCAM1, VCP, VEGFB, VEZT, VGLL4, VKORC1L1, VMP1, VPS13B, VPS13D, VPS29, VPS35L,
VPS36, VPS41, VPS54, VPS72, VTI1A, VWA5A, WAC, WARS1, WASF2, WBP1L, WDFY1, WDR11, WDR12, WDR13, WDR19, WDR45B, WDR6, WDR70, WDTC1, WSB2, WSCD1, WTAP, WWTR1, XAF1, XBP1,
XPO4, XPO7, XPOT, XRCC5, XRN1, XRN2, XYLT2, YEATS2, YEATS4, YIPF2, YLPM1, YPEL2, YWHAB, YWHAE, YWHAQ, ZBTB22, ZBTB47, ZC3H11A, ZC3H13, ZC3H14, ZC3H4, ZC3H7B, ZC4H2, ZCCHC9, ZDHHC21,
ZDHHC4, ZEB1, ZEB2, ZFAND1, ZFAND3, ZFP36L1, ZFYVE9, ZMIZ1, ZMYM1, ZMYM3, ZMYM4, ZMYND8, ZNF117, ZNF146, ZNF18, ZNF207, ZNF280D, ZNF326, ZNF366, ZNF385D, ZNF428, ZNF438, ZNF496, ZNF512B, ZNF521,
ZNF532, ZNF559, ZNF618, ZNF619, ZNF638, ZNF680, ZNF784, ZNF880, ZNHIT6, ZWILCH

Down-regulated or lower (700):
A3GALT2 ABCB6 ABCD1 ABHD15 ABHD5 ABTB2 ACD ACHE ACOXL ACSL1 ACSS1 ACTA2 ADA ADAM11 ADCY4 ADGRB2 ADM ADO ADRA2C AGAP2 AGBL5 AGPAT2 AHCYL1 AJUBA AK1
AK4 AKAP17A AKR1B1 AKT1 ALDH1A2 ALK ALS2CL AMPD3 ANGPTL2 ANGPTL4 ANKRA2 ANKRD10 ANKRD33B ANTXR1 ANXA4 AP1S2 APAF1 APLP1 APLP2 APMAP APOL2 ARHGEF40 ARIH2 ARK2N ARL6IP1
ARSD ASB1 ASS1 ATF3 ATP10A ATP6V0E2 ATRIP ATRNL1 AXL B3GNT7 BACE1 BAHD1 BAIAP2 BEGAIN BEX4 BLCAP BMP4 BMP8A BORCS6 BPIFC BSG BTC BTG2 C11orf24 C17orf100
C19orf25 C1orf56 C3 C3orf52 CABYR CACNA1G CARD19 CARNS1 CASP10 CBFA2T3 CBX4 CCDC194 CCDC3 CCDC69 CCDC92 CCNA1 CCNK CCNL2 CD40 CD44 CD83 CDC42EP4 CDH2 CDIP1 CDIPT
CDK2AP2 CDKN2B CDKN2C CDPF1 CELF2 CENPT CEP95 CES2 CES3 CGB7 CHIA CHRD CHRM4 CHST14 CHST2 CHST3 CITED2 CKB CLCF1 CLDN1 CLDN24 CLDN4 CLEC2D CLN8 CMBL
CNNM4 COQ8A CPSF4 CREB3L1 CREBRF CREG1 CRISPLD1 CROCC CRTAC1 CSRNP2 CSRP2 CST3 CSTF3 CTNNAL1 CXCL16 CYFIP2 CYLD CYP27B1 CYSRT1 DACT1 DACT3 DBNL DCUN1D2 DDB2 DDIT3
DDR1 DDX24 DEDD2 DEPDC7 DGKA DHRS13 DKK3 DLL1 DLX2 DMPK DNAJB2 DNAJB9 DPYSL4 DSC3 DUSP4 DUSP5 DUSP7 DYNLL2 DYRK3 E2F7 EAF1 ECM1 EDA2R EED EEIG1
EFNA1 EGR2 EHD1 EI24 EIF4E3 EIF5 ELL2 ELL3 ELOVL7 EMILIN2 EN2 ENDOD1 ENO3 ENTR1 EPHA2 EPHX1 EPS8L2 ERO1B ERVK3-1 ESPN ETV3 EXO5 EZH2 EZR FAM107B
FAM131B FAM184A FAM219A FAM222A FAM9C FASN FBH1 FBXO22 FBXO39 FBXO44 FDXR FGFR1 FGFR3 FIGLA FOS FOXC1 FOXC2 FOXD1 FOXF1 FOXI2 FOXL2 FOXO6 FOXP4 FRMD8 FSCN1
FST FSTL3 GADD45B GAL3ST4 GALNT2 GALR2 GAREM2 GATA2 GATA3 GATA4 GCNT4 GDF7 GDNF GEMIN4 GFRA1 GINS4 GIT1 GLI1 GLIPR2 GLIS2 GLMN GLS2 GLTP GLUL GNA11
GNAI1 GOLGA7B GOLGA8B GOLM1 GPC1 GPD1L GPRC5A GPRIN1 GPS2 GPX1 GPX3 GRID1 GRIK3 GRIN3B GTF3C4 H1-2 H2AC25 H2BC11 H2BC12 H2BC21 H2BC5 H3C7 HAP1 HCN2 HCN4
HELLS HES2 HEXIM1 HIC2 HIP1R HMCES HMGCLL1 HOMEZ HOOK2 HOXA10 HOXB9 HOXD1 HRAS HS3ST2 HSDL2 HSPA1B HSPA2 HSPA4L HSPB8 ICAM5 IER5 IFI30 IFNGR2 IGDCC4 IGSF3
IGSF9B IL1A IL36R INAFM2 INHBA INKA2 INPP1 IRF4 IRX1 ISCU ISOC1 ITM2B ITM2C JCHAIN KANSL2 KCNJ12 KCTD1 KCTD11 KCTD5 KCTD8 KDM6B KDM7A KDSR KIRREL2 KLC3
KLF10 KLF5 KLHL15 KLHL22 KLHL28 KRABD3 L1TD1 LACC1 LAMP1 LAPTM5 LBHD1 LDB2 LGMN LIF LINGO1 LITAF LMNA LNPEP LOC102724428 LOXL2 LOXL4 LPAR2 LPCAT3 LRATD2 LRPAP1
LRPPRC LRRC56 LRRC66 LSR LTBP4 MAFA MAFB MAFG MAGEH1 MAN1A1 MAP1LC3B MAP2K3 MAPK13 MCOLN1 MDGA1 MED26 MELTF METTL21A MFGE8 MFSD2A MGME1 MIB2 MICA MICALL2 MICB
MIMS2 MKNK2 MLF2 MMD MMP28 MORC4 MRM2 MRPL49 MRPS6 MSANTD2 MTCL1 MTNAP1 MTSS2 MYB N4BP2L1 NADSYN1 NAGS NATD1 NDRG1 NECTIN1 NEK7 NETO2 NEU3 NFKBIE NFYB
NGFR NHLH2 NKX3-1 NLRP6 NOPCHAP1 NPTX1 NPTX2 NPTXR NR1D1 NR4A2 NR4A3 NRIP3 NSG1 NSUN6 NTN1 NXF1 NXN OGN OLFML2A OS9 OTULINL OXTR P4HA1 P4HA2 P4HTM
PACSIN2 PANK1 PAXIP1 PCDH10 PCNA PCYOX1L PDE4C PDZD8 PERP PEX6 PFKFB4 PGF PGRMC1 PHETA1 PHLDA2 PHLDA3 PIDD1 PIGG PITPNM1 PITRM1 PIWIL1 PKM PLAT PLAU PLCD1
PLCD3 PLCL2 PLEKHA6 PLEKHO2 PLIN2 PLK3 PLPP1 PLPP6 POLDIP2 POLDIP3 POLE3 POLG2 POLGARF POLH POLR2D POM121C POU3F1 PPP1R2 PPP1R3C PPP1R3G PPP2R2D PRDM1 PRDX5 PRG2 PRICKLE2
PRKCA PRKCD PRNP PROB1 PROCR PRRT4 PRSS12 PSMD8 PSTPIP2 PTGFR PTGR3 PTH2R PTP4A3 PTPRJ PYROXD2 RAB11FIP1 RAB24 RAB3B RABL2A RABL2B RASL11A RBM24 RBM38 RBM48 RCBTB1
RET RETSAT RFLNB RHBDL1 RIC8B RIN1 RINL RIOK3 RNF182 RNF208 RNF212B RPS6KA1 RPS6KA6 RRAD RRM2B RSPO3 RSRP1 RTL5 RUNX3 RUSC1 S100A10 S1PR3 SACK1H SARS1 SCARB1
SCARF2 SCEL SCN5A SCNN1D SDC1 SDC4 SDCBP SDHA SEC14L2 SENP5 SEPTIN8 SERINC4 SERPINA3 SERPINE2 SERTAD2 SESN1 SESN2 SFRP2 SFTPA2 SGMS2 SH2D4A SH2D5 SHH SHISA2 SHOC2
SIX4 SKI SLC12A4 SLC16A3 SLC18A3 SLC1A3 SLC25A21 SLC30A1 SLC30A3 SLC35D1 SLC35E4 SLC4A11 SLC6A8 SLC8B1 SLC9A1 SLIT2 SMAD5 SMIM29 SMTN SNAPC1 SNN SNRNP27 SOCS2 SPAG1 SPATS2L
SPECC1 SPINT1 SPON2 SPRED1 SPRN SRC SRF SRMS SRPK1 SRSF8 SS18 SS18L1 SSTR2 ST6GALNAC2 STARD10 STAT5A STING1 STK17A STOML1 STX5 STX6 SUPV3L1 SYN2 SYNE3 SYT12
SYT6 SYVN1 TAS2R46 TBCC TCEAL5 TEAD3 TENT5A TENT5C TESK1 TGFBR1 TGIF2 THBD THNSL2 THSD1 TIGAR TINCR TK1 TLCD1 TLE4 TMBIM1 TMCC2 TMEM129 TMEM158 TMEM164 TMEM200B
TMEM64 TMEM87B TMT1A TMX4 TNFRSF10A TNFRSF10B TNFRSF10D TNFSF18 TNFSF4 TNFSF9 TNRC6C TOR1A TP53I11 TP53I3 TP53INP1 TPBG TPI1 TPPP TPRN TRAPPC2L TRIAP1 TRIM2 TRIM35 TRIM7 TSKU
TTPAL TUSC2 TYMS TYRO3 TYSND1 UBASH3B UBTD2 UBTF UCN2 ULBP1 ULBP2 ULK3 UNC119B UPF1 USP11 USP43 VAMP1 VASN VDR VEGFA VWCE WDR47 WEE1 WHRN WNK2
WNT9A XAB2 YAP1 YBX3 ZBTB11 ZBTB21 ZBTB48 ZCCHC24 ZDHHC7 ZFPM1 ZFYVE27 ZGLP1 ZMAT3 ZNF296 ZNF37A ZNF385A ZNF425 ZNF436 ZNF503 ZNF550 ZNF584 ZNF623 ZNF703 ZNF740 ZNF761

Gene list: GSE226115,GSE226116 2 V 0 DOXORUBICIN HUMAN
Study: GSE226115, GSE226116
